# Phf8 (DataSet_11_298)

Organism: Mus musculus
Source: KnockTF
Method: differential expression after knockdown or knockout of a transcription factor or cofactor; direction is not given

Most changed genes, in the source's order (500):
2310057J18Rik, Prol1, Myh1, Ckmt2, Gm12888, Ttn, Pgam2, Aqp3, Tnnt3, Xirp2, Ppp1r3a, Krt20, Myl1, Pcsk1, Myoz1, Atoh1, Gm2837, Lrrc52, Fcgbpl1, Klhl31, Myh4, Sval1, Hsd11b2, Tcap, Dsg3,
Tff3, Best2, Slc18a2, Smr2, Cacng1, Pvalb, Retn, Atp2a1, Ern2, Serpina1e, Resp18, Mlip, Trdn, Pkd1l3, Apobec2, Serpina1b, Myom2, Camk2a, Fga, Pgr, Ryr1, A530016L24Rik, Caln1, Ky, Cfd,
Clec4b1, Ampd1, Mybpc2, Ckm, Fsd2, Neb, Actn3, Isx, Cpa2, Klhl41, Pzp2, Tmem182, Prtg, Adipoq, Prr9, 5033404E19Rik, Sptssb, Serpina3c, 2310065F04Rik, Fitm1, Nlrp10, Cd209b, Gpx5, Cdh8, Actc1,
Ca4, Cib4, Cd209g, Ca3, Dnmt3l, Cidec, Jsrp1, Myoz3, Scg2, Lep, Cyp4f15, Casq1, Smyd1, Abcd2, Atoh8, Slc26a9, Cd200r2, Ascl1, Gm15471, Tshr, Dhrs7c, Pnpla3, Cox8b, Klhl38, Sgcg,
Mylk4, Alb, Clec10a, Atp7b, Mug1, 2310008N11Rik, Golga7b, Klk1b8, Lhfpl1, Grem2, Cyp11a1, Wdr95, Obscn, Csrp3, Siglecg, Smco1, Wscd2, Mgat4c, Abcg8, Cd79b, Bhmt, Fabp7, Ntmt2, Tff1, AW551984,
Cacna1s, Nccrp1, Pirt, Sbk2, Muc13, Cyp2e1, Kcng2, Slc5a8, Plin1, Tnni2, 2310015D24Rik, Oosp1, Gm16063, Trim6, Pex5l, Gm4371, Tmem212, Gpr15lg, Dcaf12l1, Tnr, Upk3b, Fabp1, Bche, Fbn2, Hrc,
Tbx15, Aqp7, Clnk, Cacna2d2, Gzma, Ret, Tgm3, Ces1f, Mylpf, Adprhl1, Gfral, Krtap17-1, Myh13, Tac1, Cdhr1, Gabrq, Pla2g2a, Bglap3, Thrsp, Dema1, 3425401B19Rik, Lsmem1, Tnfsf14, Lhx2, Tprg1,
Rbp2, Gm14405, Hhatl, Slc4a9, Osr2, St8sia2, Rgs9bp, Cyp4a31, Styxl2, Ciroz, Il5ra, Atf7ip2, Ceacam9, Apoa1, Slc9a4, Ppp1r1a, Tmc5, Ctxn3, Gpr88, Glp2r, Cav3, Defb10, Gypa, Mak, Slc7a10,
Cmya5, Slc14a1, Svs3b, Tmem233, E030044B06Rik, Nxph3, Yipf7, Ttc23l, Klk1, 1810008I18Rik, Gpr141, Scn4b, Sh2d1a, Sucnr1, Crabp1, Tox2, Mcf2, Ankfn1, 9530002B09Rik, Angpt4, Adh7, Klra9, Rfx4, Emilin3, Klra4,
P4ha3, Unc5c, Cxcl13, Itgb1bp2, A930004D18Rik, Mylk2, Msx1, Pclo, Col6a6, D630003M21Rik, Dsc3, Ldlrad1, Vamp8, Klk1b26, Ace3, Cfap263, Cideb, Klrb1f, Prss30, Ugt1a6a, Ivl, Cdh19, Tgm4, Gpr156, Ldb3,
Abca14, Gm13889, Ly6d, Glis1, Cckar, Slc12a8, Zbtb7c, Hrh3, St8sia6, Cartpt, Csn3, Fam227b, Pasd1, Kcnc2, Mab21l1, Mmp27, Ubxn10, Stac2, Nxpe4, Myot, Gm1965, Mup20, Serpina9, Timd4, Rbfox3,
Cntfr, Abca15, Apol8, Scn4a, Slc6a1, Gucy2g, Kcnh8, Scel, Slc36a2, Ptprr, 4732490B19Rik, R3hdml, Svs6, BC051019, Cyp1a1, Cyp2c29, Gm8579, Pcdhga3, Rimbp2, Cd209f, Gabra4, Pygo1, Krt78, Lrrc14b, Mrap,
3110099E03Rik, Nptx2, Wfdc6b, Arl9, Sln, Slc30a10, Prkag3, Svs3a, Apol7c, Efhc2, Klra8, Tph1, Mlf1, D030018L15Rik, Entpd8, Ndufa7, Btbd17, Gria1, BC048644, Chrnb4, Cxcr2, Fbxo15, Frmpd3, Gm5150, Kcnj11,
Rdh7, Sis, Sorcs3, Zfp474, Lrrc7, Ffar4, Foxs1, Ly6h, Sirpb1a, Scube1, Pdpn, Neto1, Spock3, Slitrk6, Nat1, Ctse, Odam, Calca, Fsd1, Grik2, Lrcol1, Syt4, Lamc3, Ankrd33b, Klra7,
Lyz1, Serf1, Npb, F2, Pde11a, Upk3a, Cd200r1, Serpinb2, Svs5, Akr1cl, Cmtm5, Cxcl2, Emx2, Il10, Kcnk16, Klrc2, Lingo1, Mcpt2, Myh3, S100a5, Sox10, Tmem130, Zfp804a, Col1a1, Mb,
Rims4, Rundc3b, Sbp, Sphkap, Cdhr5, Hpx, Ncam2, Pkib, Txlnb, Ncmap, Hoxc6, Nrgn, Tnnc2, Kcng1, Sva, Foxf2, Ugt1a7c, Rorb, Chrna3, Dbh, Ms4a1, Pah, Rasgrp2, Sgca, Lce6a,
Efna3, Gbp11, Gm12886, Pate4, Ccl11, Cd300e, Tex19.1, Lyz3, Aldh3a1, Coxfa4l2, Rit2, Smpx, Robo2, Fbxo40, Mmp17, Taf7l, Kcnk2, Gsta3, Irs4, Ets2, Xlr3a, Ramp3, Svs4, 1700009J07Rik, 8030423F21Rik,
9530051G07Rik, 9930111J21Rik2, Ankef1, Ccdc154, Cd28, Cldn22, Defb11, Gm15880, Gm3086, Gpr158, Gpr82, Icos, Iqub, Kcnk10, Lrfn2, Mroh2a, Snord87, Grhl3, Slc7a14, Rab26, 2810032G03Rik, Nell1, Wfdc8, Sack1e, Epha3,
Lrrc9, Gpr83, Angptl3, C8a, Gipc3, Tnfrsf17, Ttbk1, Clxn, Paqr6, Dmrtc1a, Gck, Mdga2, Clca1, Alpk3, Scgb2b7, Chst3, Gcnt3, Mypn, Pth1r, Abhd3, Bcl11a, Cass4, Epm2a, Hnf1a, Iapp,
Phyhip, Rdh18-ps, Tnfaip6, Notum, Trpc4, Adamtsl2, Galnt5, Snord73a, Shisa9, Mcpt4, F630042J09Rik, Pef1, Plag1, Tex24, Gpr174, Sirpb1b, Acp3, Mical1, 2810405F15Rik, Spinkl, Zc3h12d, Otogl, Eln, Cd36, St18
